BRD-K49391713
Homo sapiens, Harmonizome dataset LINCS L1000 CMAP Chemical Perturbation Consensus Signatures

Set type: small molecule perturbation
Association: gene-small molecule associations by differential expression of gene following small molecule perturbation
Measurement: gene expression by L1000 assay

Increased expression (194):
HS2ST1, GAA, RAB3GAP1, PCSK5, PIM1, SYNE2, EFNA1, LIMS1, TUG1, GOLGB1, PER2, FILIP1L, OPRPN, ADCY1, ARID5B, EP300, LTB4R, ZNF654, CCDC93, LRP4, ADAMTS9, SEZ6L2, OR1G1, TNXB, GOLPH3,
GOSR1, ZC3H11A, GCC2, ATP9B, COL9A1, PLAGL1, PRRC2C, GARS1, DDX17, TPR, PTPRZ1, SFPQ, PRKAR1A, TTC19, C1QL1, PRSS16, MYO9A, SECISBP2L, ABL2, CCL2, SNX29P2, YLPM1, CSNK1E, TGOLN2, GUSB,
OR1E1, LTBP4, ZNF146, PTHLH, LRP1, CCDC47, YTHDC2, HIVEP1, RNF24, AHI1, RORB, PKNOX2, SF3A1, CRYBG3, ANGPTL4, ADGRG1, ANGPT2, MAGEA1, APP, ADGRL1, GPR161, WWOX, NAP1L1, FLOT2, AACS,
MARK3, NR5A2, LAMA2, YY1AP1, NR1H4, CTSL, A4GNT, TPP1, INHBE, FOXJ3, CYLC2, ALLC, SNX19, SLC6A2, PELI1, GAD1, HNRNPR, MATN2, GPR132, MAT2A, CAMSAP2, RECQL5, MTMR3, CD36, CRYBA4,
PLXNB3, ENPP2, SFRP5, KCTD9, TRIM9, PLSCR2, SRSF5, AMHR2, WLS, ZNF268, GATA4, BCL3, CX3CL1, TREML2, LAMP1, LRRC36, DDX5, CDH2, LAMA3, PRAME, PFKFB3, SI, USP6NL, PLCXD1, ANXA9,
LRRC49, NOVA1, SLC20A1, NPTX2, DGKA, PRDM4, GLI2, ADAMTSL4, SEZ6L, VWA1, FGF3, TGFBR3, CIB2, PDHA2, SDC3, ZNF212, NFE2, ARAF, HNRNPU, MAP1S, DEPDC5, CDON, TPH1, TMX4, BLVRA,
FAM168B, GARRE1, CILK1, PAFAH1B1, NECTIN2, TUBA3D, SERPINA6, SOCS3, FAM222B, ATG3, MROH7, SOX18, NCOA1, HNRNPDL, QSOX1, HCFC1, SERINC5, UPK3B, CD3E, NPPB, MRTFA, OS9, ZDHHC17, OR11A1, AATF,
PTBP2, TMEM39A, STAG1, QTRT2, MMP26, NCOR2, NCALD, CYP2U1, TSSK2, HNRNPA2B1, DPY19L1, ATP9A, NFYC, MMP16, OXSR1, TRIB1, SOX5, ERP29, ASTN1

Decreased expression (238):
CBR1, BCS1L, ANAPC15, CD48, KIT, TMEM209, LPAR3, MRPL44, GM2A, C8orf44, XAF1, GATA2, RUVBL2, ASMTL, TRMT112, IFIT3, HSP90B2P, RSAD2, ITGB5, STK25, LDAF1, SNRPD2, POLE3, ST6GALNAC2, NOP10,
STK16, CCNB1IP1, IFIT1, CHRNB1, ESRP2, ICAM3, LY86, EIF3I, TIMM10, PPID, GPR65, CYP27A1, CYBA, DCAKD, COPS2, HMGB1, POLR2L, CRLF1, PIK3R1, CEACAM6, APOBEC3G, NDUFA7, UBAC1, NDUFA3, LYN,
ATP5MC1, IFI44L, OAS2, EPHA4, C19orf53, RTP4, IFIT5, SSR3, SMU1, HOXC10, MRPL57, FBXL2, SNRNP25, FTL, NQO1, DEF8, RRAGA, PSRC1, NCAPD2, NT5C3A, IFIH1, TFAM, PSMA7, CSTA, STOML2,
IRF6, IFIT2, SS18L2, SUGCT, LONRF3, TRIM48, ATP5MG, HSPA14, CSNK1A1, PLN, ATG7, USPL1, UQCC1, ELOB, AKR1B1, PAX8, HIKESHI, DNAAF5, NDUFB3, HERC6, RTF2, COPS8, TRIM13, PARP8, AKAP5,
LINC00339, ACP6, GADD45GIP1, PDE4DIP, APOC2, ZNRD2, JAM3, RBKS, MED18, UCHL1, ATG12, ALDH3A2, ATP5PO, IFI44, C2CD2, TMEM126B, CYB5R4, NOC2L, IFT88, COPS7B, CUTC, NQO2, NTHL1, RUNX2, PERP,
STX17, RFC2, MFF, RPP30, CORO1A, P2RX5, MALT1, MCF2L, TZMP1, COMMD9, NDC1, ADCY9, RPL35, NDUFB8, DDX60, NELFCD, PYCARD, CTNNBIP1, SP100, SEMA3F, TIAL1, POLR2G, CYP2R1, UCP3, CDK6,
CD74, ARPC1A, MRPL11, NDUFS7, LINC00623, NHP2, ABCB6, SLIRP, EDF1, RFC3, AIF1, RSL1D1, PPP1R7, LTA4H, UQCRH, ADCY8, LSM12, RIGI, MYO1B, CD69, CDKL2, PAFAH1B2, MXRA7, SNRPF, IFI30,
ASB6, TALDO1, CDH3, PRIM2, STX1A, MILR1, LSM3, BCL11A, EVI2A, DDN, TMEM242, SMIM8, SAMD9, PLPBP, LIAS, ADARB1, MTPAP, ANKRD46, LHFPL6, RAB38, PRSS23, HLA-A, RPS28, ZNF22, CTSS,
FKBP1B, THAP4, KLF5, HACD3, FEV, POLR1D, SERTAD3, FAT2, OSM, SELENOW, RBBP5, ENTPD1, PRDX2, EAF2, ASPN, ARL6IP5, MMP13, ST3GAL5, GNPAT, RIC8A, XRCC4, IGF2BP1, RNF19A, CD1C, IFITM1,
LST1, CIAO1, EIF2S3, NDUFB1, RIMBP2, FOS, RIDA, PPP4R3A, CYC1, ESD, PHYHIP, CCDC6, NUDT21
